Cytarabine (hydrochloride)_RPMI-7951
Homo sapiens, Harmonizome dataset Tahoe Therapeutics Tahoe 100M Perturbation Atlas

Cytarabine (hydrochloride) perturbation in RPMI-7951 cell line (Tahoe Therapeutics)

Set type: drug perturbation
Association: gene-drug perturbation associations by differential expression of gene following drug perturbation
Measurement: gene expression by RNA-seq

Increased expression (100):
FNDC3B, ZNF292, CXCL8, NAMPT, ITGB1, MYH9, SNAP25, COL7A1, STAT1, XPO1, SOD2, UBA6, GOLGA4, SDC4, FAM13A, UBR5, STC1, HIF1A, CD109, HSP90AB1, DSCAM, YWHAQ, GBE1, TFG, ELL2,
PTPN14, TRIO, PCBP2, NBAS, YEATS2, RLF, MSN, HNRNPA2B1, KMT2E, ATP2C1, USP9X, KDM6A, SUCO, PPP2R2A, CCNL1, OGT, HELZ, CTNNB1, HUWE1, PGK1, ATP13A3, PALM2AKAP2, OGA, ANKRD11, MCTP2,
SMAD3, GPCPD1, ADAM17, PLOD2, RBM39, DCBLD2, RYBP, NCKAP1, HNRNPA1, WAC, DIAPH3, ACTN4, PSMD14, ESYT2, TNIP1, MAP4K4, SYNCRIP, NUP58, GLS2, CLIP4, SPTBN1, SPRED1, RAB8B, ANLN, CDC73,
WTAP, RTN4, IFI44, PPME1, ARRDC3, GSK3B, TNKS, COPA, RAD23B, ZNF654, SPAG9, BIRC6, FLNB, YME1L1, ZNF148, PPP1CB, ACTR3, BRWD3, NPTN, PDPK1, SMC4, MEF2A, UBE2E1, PRKDC, EEF1A1

Decreased expression (100):
VIM FTL SPARC TIMP3 GAPDH HLA-B COL1A2 TMSB10 FN1 B2M COL1A1 NDRG1 MT2A PSD3 HSP90B1 EGR1 PTMA IFI6 HLA-A TPM4 HSPA5 TPT1 TGFBI TPM1 ARL4C
RPLP1 CDH13 RPL35A CALR RPS8 IFITM3 TIMP1 PDIA3 MARCKS TFPI2 S100A10 SERPINE2 H1-0 RRBP1 RPS6 IGFBP3 AGAP1 COL6A2 LOC102724023 NAV1 FRMD4A RPL37A TPI1 ENO1 SLIT2
TGFB1 LRRFIP1 RPL31 TMEM158 S100A9 EIF1 RPL34 RPLP2 RABGEF1 S100A6 P4HA2 RPS19 SERF2 IER3 SLC38A2 BTG1 RPS25 RPL36 ZFP36L1 LGALS1 CST3 RPS13 RPS29 COL6A1 RPL28
HLA-C PKM CAVIN1 COL5A3 SCD MMP14 LMNA INTS6 IGFBP5 SHISA5 RPS21 HMGA2 MAML3 LOX ATF4 PITPNC1 NRP1 RPS3 RPS17 PPIB APCDD1L S100A11 PPDPF RPL12 MAP4
